Organism: Homo sapiens
Source: Enrichr library LINCS L1000 Chem Pert
Set type: genes differentially expressed after treatment with a drug or compound
Resource: https://clue.io/

Up-regulated or higher (52):
- ABCA1 (ATP binding cassette subfamily A member 1)
- ADH5 (alcohol dehydrogenase 5 (class III), chi polypeptide)
- AKIRIN2-AS1
- AKR1A1 (aldo-keto reductase family 1 member A1)
- BAZ2A (bromodomain adjacent to zinc finger domain 2A)
- BNC2 (basonuclin zinc finger protein 2)
- CAPRIN1 (cell cycle associated protein 1)
- CASKIN2 (CASK interacting protein 2)
- CBLL1 (Cbl proto-oncogene like 1)
- CDC42EP4 (CDC42 effector protein 4)
- CDHR1 (cadherin related family member 1)
- CEP68 (centrosomal protein 68)
- CLN3 (CLN3 lysosomal/endosomal transmembrane protein, battenin)
- CLU (clusterin)
- CPD (carboxypeptidase D)
- CUL9 (cullin 9)
- DICER1 (dicer 1, ribonuclease III)
- DTL (denticleless E3 ubiquitin protein ligase adapter)
- DTNA (dystrobrevin alpha)
- ENSA (endosulfine alpha)
- EP300 (EP300 lysine acetyltransferase)
- EPS15 (epidermal growth factor receptor pathway substrate 15)
- ERLIN1 (ER lipid raft associated 1)
- HAVCR1 (hepatitis A virus cellular receptor 1)
- HSP90B1 (heat shock protein 90 beta family member 1)
- HUS1 (HUS1 checkpoint clamp component)
- IFT122 (intraflagellar transport 122)
- IGF1R (insulin like growth factor 1 receptor)
- IL16 (interleukin 16)
- ITFG2 (integrin alpha FG-GAP repeat containing 2)
- ITGB1BP1 (integrin subunit beta 1 binding protein 1)
- LDB3 (LIM domain binding 3)
- LSM14A (LSM14A mRNA processing body assembly factor)
- MAP2K2 (mitogen-activated protein kinase kinase 2)
- MIA2 (MIA SH3 domain ER export factor 2)
- MTMR7 (myotubularin related protein 7)
- MVB12B (multivesicular body subunit 12B)
- NCR3 (natural cytotoxicity triggering receptor 3)
- NEMP1 (nuclear envelope integral membrane protein 1)
- NR0B2 (nuclear receptor subfamily 0 group B member 2)
- OTOF (otoferlin)
- PAX4 (paired box 4)
- PLCE1 (phospholipase C epsilon 1)
- PROS1 (protein S)
- PTK2B (protein tyrosine kinase 2 beta)
- SMC1A (structural maintenance of chromosomes 1A)
- SNHG20 (small nucleolar RNA host gene 20)
- SYNGR3 (synaptogyrin 3)
- TBC1D1 (TBC1 domain family member 1)
- TM4SF1 (transmembrane 4 L six family member 1)
- USP14 (ubiquitin specific peptidase 14)
- WASHC3 (WASH complex subunit 3)

Down-regulated or lower (25):
- ATP9A (ATPase phospholipid transporting 9A)
- APOC4 (apolipoprotein C4)
- ATP6V1D (ATPase H+ transporting V1 subunit D)
- FCMR (Fc mu receptor)
- ESRRA (estrogen related receptor alpha)
- NR1H2 (nuclear receptor subfamily 1 group H member 2)
- DNAH3 (dynein axonemal heavy chain 3)
- NR4A3 (nuclear receptor subfamily 4 group A member 3)
- AGXT (alanine--glyoxylate aminotransferase)
- MTCL1 (microtubule crosslinking factor 1)
- ASGR2 (asialoglycoprotein receptor 2)
- FMO2 (flavin containing dimethylaniline monoxygenase 2)
- DBR1 (debranching RNA lariats 1)
- CEP83 (centrosomal protein 83)
- CUL4B (cullin 4B)
- CISD1 (CDGSH iron sulfur domain 1)
- CASP2 (caspase 2)
- CPSF7 (cleavage and polyadenylation specific factor 7)
- CD7 (CD7 molecule)
- CSTF1 (cleavage stimulation factor subunit 1)
- HPCAL4 (hippocalcin like 4)
- DDR2 (discoidin domain receptor tyrosine kinase 2)
- LINC01565 (long independently transcribed non-coding RNA 1565)
- ZSCAN2 (zinc finger and SCAN domain containing 2)
- FAM163A (family with sequence similarity 163 member A)

Set: CPC013 MCF7 24H-BRD-K58347372-10.0
